AE-13-CX28_1uM
Homo sapiens, Harmonizome dataset NIBR DRUG-seq U2OS MoA Box Gene Expression Profiles

Dose=1uM, Pevonedistat, NEDD8-Activating Enzyme (NAE) Inhibitors targeting NAE1, UBA3 (Novartis, 16720766)

Link: https://pubchem.ncbi.nlm.nih.gov/compound/16720766
Set type: drug perturbation
Association: gene-drug perturbation associations by differential expression of gene following drug perturbation
Measurement: gene expression by RNA-seq

Increased expression (112):
- KRT17 (keratin 17)
- KRT34 (keratin 34)
- ADRM1 (ADRM1 26S proteasome ubiquitin receptor)
- CST4 (cystatin S)
- NME1 (NME/NM23 nucleoside diphosphate kinase 1)
- HKDC1 (hexokinase domain containing 1)
- BRINP2 (BMP/retinoic acid inducible neural specific 2)
- CYP4F3 (cytochrome P450 family 4 subfamily F member 3)
- SPANXB1 (SPANX family member B1)
- NKD1 (NKD inhibitor of Wnt signaling pathway 1)
- KRT6A (keratin 6A)
- GAST (gastrin)
- MAFG (MAF bZIP transcription factor G)
- KRTAP2-3 (keratin associated protein 2-3)
- SSR3 (signal sequence receptor subunit 3)
- ATP6V0B (ATPase H+ transporting V0 subunit b)
- CAMK2N1 (calcium/calmodulin dependent protein kinase II inhibitor 1)
- CREB5 (cAMP responsive element binding protein 5)
- ESM1 (endothelial cell specific molecule 1)
- ACTG1 (actin gamma 1)
- JMJD6 (jumonji domain containing 6, arginine demethylase and lysine hydroxylase)
- KRT10 (keratin 10)
- MRPL14 (mitochondrial ribosomal protein L14)
- PSMC3 (proteasome 26S subunit, ATPase 3)
- RPLP2 (ribosomal protein lateral stalk subunit P2)
- NECTIN4 (nectin cell adhesion molecule 4)
- FAM162A (family with sequence similarity 162 member A)
- METAP2 (methionyl aminopeptidase 2)
- RPL37A (ribosomal protein L37a)
- TRIB1 (tribbles pseudokinase 1)
- SNU13 (small nuclear ribonucleoprotein 13)
- NDUFAF8 (NADH:ubiquinone oxidoreductase complex assembly factor 8)
- KRT18 (keratin 18)
- SUGCT (succinyl-CoA:glutarate-CoA transferase)
- NRG1 (neuregulin 1)
- GSR (glutathione-disulfide reductase)
- AKR1C3 (aldo-keto reductase family 1 member C3)
- TRIM26 (tripartite motif containing 26)
- MAX (MYC associated transcriptional regulator X)
- KISS1 (KiSS-1 metastasis suppressor)
- ATF3 (activating transcription factor 3)
- NXT1 (nuclear transport factor 2 like export factor 1)
- STC2 (stanniocalcin 2)
- EPHA2 (EPH receptor A2)
- CLTB (clathrin light chain B)
- AEN (apoptosis enhancing nuclease)
- FKBP1A (FKBP prolyl isomerase 1A)
- GCH1 (GTP cyclohydrolase 1)
- SLC7A11 (solute carrier family 7 member 11)
- S100A10 (S100 calcium binding protein A10)
- TNFRSF10B (TNF receptor superfamily member 10b)
- CXCL3 (C-X-C motif chemokine ligand 3)
- RPS4X (ribosomal protein S4 X-linked)
- SMAD7 (SMAD family member 7)
- GDF15 (growth differentiation factor 15)
- CD44 (CD44 molecule (IN blood group))
- GABARAPL1 (GABA type A receptor associated protein like 1)
- SPANXA1 (sperm protein associated with the nucleus, X-linked, family member A1)
- DUSP3 (dual specificity phosphatase 3)
- SRXN1 (sulfiredoxin 1)
- ATP5ME (ATP synthase membrane subunit e)
- CD55 (CD55 molecule (Cromer blood group))
- TAF13 (TATA-box binding protein associated factor 13)
- PRCD (photoreceptor disc component)
- FTL (ferritin light chain)
- SNRPD2 (small nuclear ribonucleoprotein D2 polypeptide)
- PSMB7 (proteasome 20S subunit beta 7)
- PPP3CA (protein phosphatase 3 catalytic subunit alpha)
- DEF8 (differentially expressed in FDCP 8 homolog)
- ZBED2 (zinc finger BED-type containing 2)
- SLC38A1 (solute carrier family 38 member 1)
- CDCA5 (cell division cycle associated 5)
- XXYLT1 (xyloside xylosyltransferase 1)
- NQO1 (NAD(P)H quinone dehydrogenase 1)
- MAFK (MAF bZIP transcription factor K)
- RBM11 (RNA binding motif protein 11)
- ILKAP (ILK associated serine/threonine phosphatase)
- RPL34 (ribosomal protein L34)
- TPST1 (tyrosylprotein sulfotransferase 1)
- MOSPD1 (motile sperm domain containing 1)
- TTC9 (tetratricopeptide repeat domain 9)
- MSX1 (msh homeobox 1)
- STX3 (syntaxin 3)
- TECPR2 (tectonin beta-propeller repeat containing 2)
- DVL1 (dishevelled segment polarity protein 1)
- GSTP1 (glutathione S-transferase pi 1)
- CYLD (CYLD lysine 63 deubiquitinase)
- CENPW (centromere protein W)
- MGAT5 (alpha-1,6-mannosylglycoprotein 6-beta-N-acetylglucosaminyltransferase)
- FRMD6 (FERM domain containing 6)
- DCBLD2 (discoidin, CUB and LCCL domain containing 2)
- SMYD3 (SET and MYND domain containing 3)
- GLRX (glutaredoxin)
- RPS27 (ribosomal protein S27)
- UBE2V1 (ubiquitin conjugating enzyme E2 V1)
- POLR2F (RNA polymerase II, I and III subunit F)
- COL17A1 (collagen type XVII alpha 1 chain)
- OSBP2 (oxysterol binding protein 2)
- TMA7 (translation machinery associated 7 homolog)
- UCK2 (uridine-cytidine kinase 2)
- GATAD2B (GATA zinc finger domain containing 2B)
- OCIAD2 (OCIA domain containing 2)
- TRAP1 (TNF receptor associated protein 1)
- INSIG2 (insulin induced gene 2)
- INPP5A (inositol polyphosphate-5-phosphatase A)
- SF3B6 (splicing factor 3b subunit 6)
- EMC3 (ER membrane protein complex subunit 3)
- EBNA1BP2 (EBNA1 binding protein 2)
- FOXO1 (forkhead box O1)
- CS (citrate synthase)
- MAP3K3 (mitogen-activated protein kinase kinase kinase 3)
- CCL4L2 (C-C motif chemokine ligand 4 like 2)

Decreased expression (1211):
DHRS2 ID1 AXL PIF1 MAGED1 CLPTM1L SELENOH CXCL14 ID3 KIF20A SERPINH1 NME3 GLS2 CREB3L1 BIRC5 NAXE HAPLN1 ABLIM1 CDC20 TEF HSP90B1 MFAP2 YWHAQ FUCA2 VAC14
HSD17B4 TCEAL2 SPSB2 HEXA C8orf82 MPG MT1E ALDH3B1 BEX2 ZKSCAN2 ITPA CDC25B PSRC1 CCDC85B AHNAK2 HAGHL TBCD KLK6 SYNPO AAGAB SMTN YDJC DTYMK SORT1 RPP25L
TMSB4X MXD3 TNNT2 SYNGR2 HMGCL BEX3 GSTO2 CHAMP1 CDK5RAP3 ERBB2 TPM1 LHPP GAS6 GNB2 SDSL FXYD6-FXYD2 BIN1 MUSK DNAJB2 SLC2A4RG SAMD11 FKBP2 ARL6IP1 SYNGR3 LMBR1
PFKM HIRIP3 MCM6 FZD2 SREBF1 ZDHHC2 GRINA FUOM ASS1 PGRMC2 TIPE1 RAB34 RCCD1 DALRD3 COL16A1 TMEM37 NIPSNAP1 SH3BGRL SSU72 TP53I3 SUPT20H TMEM160 AKIRIN1 MDK ACKR3
PER3 ARPC4-TTLL3 TMEM54 CENPM MANEAL SUN2 PLCXD1 PEX39 MEPCE TMED9 NCAM1 DUT PHB2 NDUFA7 CHST12 SIGMAR1 TLE5 SMARCA4 CBX1 SPTAN1 MN1 TYMS STEAP3 LARP1 RIPK1
POC1A TSPAN31 FPGS CISD3 RPN2 JPH3 UBE2E3 ISCA2 PRR11 FOXS1 COL6A1 AATF SOX12 SLC25A21 CDCA7L STMN1 B9D1 USP34 PCOLCE KCNN4 ZNF280D MBOAT7 DBI THAP11 FES
TUFT1 CKAP2L PACSIN3 PRPF6 BAZ2A DNPH1 RPL15 HEBP1 LMCD1 KIF2C WDR82 DNPEP PRPSAP1 WDR6 C6orf89 CTDNEP1 KIF23 IMPA2 GPAA1 CSAG3 C22orf39 MCM5 NT5C SAP130 TNFRSF1A
MRAS TMX2 FBH1 STMN3 FOXRED2 HYLS1 THY1 ELP3 ATP6AP1 CALR NISCH IMMT SPA17 IL10RB CD70 RNF216 CENPA TXNRD2 ARPIN-AP3S2 PAQR4 MAB21L4 NTMT1 SPARC ANXA2 CCNI
AAR2 RFC2 DRG2 LFNG BRD2 RNASEH2A ACO1 TKFC TRIP6 PDLIM2 RTL8A LAMTOR4 C19orf12 KDELR1 SUMF2 TMED1 ADI1 ARL6IP5 PYM1 QDPR CDKN1C LMNA PRKCZ TMEM53 ORAI2
LMAN2L SH3BGRL3 ZNF771 HSD17B8 AP1M1 ANAPC13 LAGE3 MPP2 TRMU FCGRT PLAC8 AK1 PDIA3 CDC25C SIRPA RHNO1 TADA3 SNUPN PSMB8 PIGW PPIC OBSL1 PDAP1 COBL ARMC6
CHD4 HNRNPLL OCIAD1 RAB7B GALNT17 DUS2 TRIM58 APOBEC3B CORO1B TENT5B HNRNPR APRT SLC35A4 TP53I11 TMEM39B ZMAT2 HMBS DCBLD1 RIPOR1 AURKA TMPRSS4 CDC42EP3 CCDC3 ZFYVE19 UQCC3
NCOR1 LETMD1 PRPF4 NCK2 TEX261 GSDMD CNOT11 CTSA GSN MCCC2 GAA GCN1 PIMREG RPF1 ZCRB1 DUSP28 FADS2 CDK4 COA3 DEXI BMPR2 POLR2G CHMP4B CIRBP TMEM109
ATP6V0D1 CAV1 SFTPA2 PEX16 STK16 SLC50A1 TUSC3 SMIM8 AP4M1 UCP2 VDAC2 CCNB1IP1 POMGNT1 TLK2 LIMK2 PCBD1 RASA4B NR2F6 DHRS4L2 PLK1 MTREX CREB3L4 WDR24 UQCRB ZNF260
PRKRIP1 ABI2 SSC4D CUEDC2 PRAF2 TMEM219 CADM3 DENND10 UBXN6 TRIM44 TMCO1 MSRA TPX2 MFGE8 SPACA9 DYSF UFC1 TARBP2 CNFN MRPL53 ACD STAT6 L2HGDH HENMT1 C1QTNF12
MARCKSL1 PFN1 MTHFD1 PGAM5 NFKBIE LGALS1 APEX2 MCRIP1 TCEAL8 MTMR12 FBXW2 PUF60 PLPP2 CALM1 PLK2 MAGEA8 PPIL1 ARMC10 POLR1D TCF7L1 SNAPC1 FOXK2 RNF187 MECR EFEMP2
ACOT1 IFI30 CACFD1 IVD NDUFA2 HNRNPA0 MAP2K3 PHLDA3 THTPA TACR1 ACTL6A FCF1 PPP1R35 TSTD1 HYOU1 SPNS1 NDUFV2 PHLDB2 NUP188 TAPBP RNF26 TMEM94 RCC1 ORC5 PAFAH1B3
TK1 MXRA8 SPSB3 LAMA5 UBTF DCPS LMNB2 PRPF40B NR1D1 TCTA TRIM47 C12orf57 POFUT1 CDCA8 RTN4R PRPF40A ANTKMT FANCC TRMT2A SACK1D ATF7IP SAPCD2 WBP1 HAUS4 PDS5A
UNG SNX17 IDH2 MXRA7 ELFN1 TRAPPC6A RSU1 SERTAD1 EIF4G3 SEC22C PTTG1 REPIN1 TACO1 HNRNPK LOXL4 APEX1 JRK NPRL2 SYCE1L SYTL1 TTPAL TEDC2 NCAPH MRPL40 CTNND1
NAA38 MRPL20 MAZ ALDH16A1 PYCR1 SNF8 SEPTIN5 MIIP TUBA1A RNF145 PLIN3 TZMP1 EXOSC2 APH1A TIAM2 TUBB CNOT7 CTR9 HDAC7 RNF115 ZMYM3 SP3 RAB11FIP4 SLC25A10 VARS2
CHMP6 UBLCP1 CDPF1 EIF2AK1 F2R ESD RNF5 SERPINE1 SHMT1 WNT11 PLCD1 NOTCH2NLC CDKN2C MAPK12 TMEM50B CENPO HCFC1R1 NME4 DCP1B STAT2 CRIP2 L1CAM DTD1 VKORC1 PPP2R2A
BRD8 NUF2 EGLN2 RAB15 TSPAN17 STUB1 GPKOW BLOC1S1 ARF5 KIF2A EPC1 YWHAE RNF166 GOT2 INTS14 LSM1 CCDC25 ATRAID CACNB3 ASPSCR1 FLAD1 THG1L LRRC41 MIEN1 TUBG1
SAMD1 LCTL CENPH COX8A LOC102724023 FAM107B HIF1AN TLE2 CTBP1 NUAK1 ETHE1 G3BP2 MVD DNAJC11 PRTFDC1 CAVIN1 CIAO2A SHOC1 PPIL2 MOGS PRNP C9orf85 TRRAP CTSB AGPAT1
METTL5 MAGEF1 POLR3A GRHPR TINF2 UNC119B TACC3 SCX C1D LRRC42 AMZ2 VPS28 C5orf15 TNNI3 PHKG2 CENPX SF3B5 DERPC NLRP2B OCEL1 MAGED2 TNS1 STX10 TRIM5 NUDT16L1
DUSP2 RPL22L1 IFI27L2 NCOA1 BCKDHA ACTR1B PRELID3B HGH1 HTRA2 DLGAP5 SRR IRF2BPL DCTN3 RAP1GDS1 PCYT2 DPY19L1 DNAJC19 DDAH2 COG5 RNF220 CADM4 CHCHD1 TCHP DPH5 SP100
GNPAT ARHGEF39 MZT2B RSAD1 FIBP UQCC2 TIMM8A CERCAM SEMA3B VAMP8 ATL3 SLC67A1 PIP5K1A DPAGT1 PMEPA1 CASTOR1 RAP2B RGL2 KIF20B TNPO3 GALNT10 PYROXD2 ECH1 AARD MRPS27
ASMTL MZT2A MCM3 IGSF9 CCAR2 ARCN1 REST CENPS-CORT GABARAP C11orf71 CALM2 ATP5MC2 SEC61A2 THRA PSMB9 RING1 PLEKHG2 CCDC97 DELE1 AHCY HDAC6 KAT5 ADAMTSL5 SCAND1 SMIM26
TMEM126B NDUFAF3 CINP HMOX2 PSPC1 CMC1 SLC12A7 HEATR6 CCNA2 FOXJ2 PRICKLE2 GINS2 SLC25A23 TRMT112 DPCD MRPL12 AHNAK HNRNPD SOCS1 MOB3B PRICKLE1 PITPNM1 DTX2 BANF1 BCS1L
ZDHHC16 ANAPC16 TMEM214 CDK10 NDE1 SALL2 NLE1 XTBD1 INTS10 TBP PPP6R3 GSTM4 DOLPP1 PARVB BIN3 WWC2 ENTR1 TBC1D31 ATG10 KRT80 MLH1 DEPDC1 OBSCN NEFL LSM4
RBBP7 SLC7A8 TMED10 CHMP1B KREMEN2 SSBP2 SH3BP5 AKR1B1 HDDC3 DAG1 CNOT8 ZNHIT1 PHF19 MKI67 CLIC3 SMARCB1 MFN1 VPS51 TMEM271 ZXDB TUBGCP2 MCM4 JOSD2 SGCE METTL9
MCM7 ZNF599 UPF3B RPS6KA4 MBLAC1 DPH2 PRKD1 WRNIP1 ZW10 CST3 RHPN1 REXO5 RDH11 FLNB DSE HAX1 SGSM3 DKK3 RBM14-RBM4 NOMO1 PRPF19 PDXK S100A6 PJA1 POLR2L
TSPAN6 RCE1 EFNA1 PRDX5 SV2A NNT LDB2 NADK2 PAIP1 FUCA1 NTM CDYL CCND1 ZDHHC5 PPP2R5C GALE PLBD2 HNRNPH2 NUCB2 RAB40C TCF25 PSEN1 EGFL7 MAP1LC3B FSD1
TSPAN4 LMNB1 LOXL2 SVIP PUSL1 TMEM106B SDC2 TIMELESS NUDT22 KNOP1 ARFGAP2 KCNK6 YEATS2 USP28 ITM2C FAM193B DSCC1 C1orf198 KAT7 ZCCHC24 STARD8 WASHC3 MRPL24 TIA1 SYDE1
TCTN3 AACS TTI2 PPP1R26 PIAS4 MDFIC HMG20A NSMCE4A TCEA2 CASP6 TIMM23 ADD3 PEX13 EGFLAM STRADA FBXO21 BUB1 PET117 NBDY VIM ASPM SLC9D1 ANO8 CCNB1 ZNF335
NAB2 MXD4 THAP3 PGLS CRELD1 ST3GAL2 IFT38 EPS15 ADH5 RNPEPL1 ARC GATAD1 HMG20B ADAT1 SRGAP2 P3H4 ST6GALNAC5 USP25 PLEKHM2 MAGEA4 RNF167 MAST2 IQSEC1 COMMD4 FOXRED1
AEBP1 PLGRKT ASAP3 CTF1 ZNF827 MAU2 RFC5 SLC30A1 FAM32A SNX1 SCD GNAZ SRSF8 IFI27L1 METTL1 HEMK1 KCTD2 SMOX RNASEH2C HOMER3 SELENOW VIRMA PCLO NINL VRK3
NAIF1 OGFRL1 MORF4L2 KDELR2 THOC7 FLOT1 RPS10 AAAS ALOX5 CBX5 ROCK1 GPS1 CARM1 WDR13 MRPS35 BRIP1 PABPC1 AP3S1 SYCP2 LSR SRMS SNX24 CCBE1 RBFOX3 SMIM7
PRRC2A SCAP EDEM1 PTCH1 ZBTB42 ZNF580 DRC4 MAGEB2 STK11IP KNTC1 GPRASP2 CEP57 TSEN34 AP1M2 SEC23B ARHGAP10 SEZ6L2 GNPTAB PMPCA TTC31 FUT8 SRP19 DOK7 CC2D2A JAZF1
MAP4K2 MMAB KLC4 MRPL57 PPP1CB WWOX SLC39A9 PYCR3 DGCR6L NOL4L KDM1A HMGB2 AKR7A2 NF2 BCL2L12 MAN1B1 EHD2 N4BP1 SLC10A3 USP21 ESYT1 ABHD10 OXLD1 APEH GPRC5A
MTMR3 TBCCD1 PRKD2 G6PC3 ASRGL1 C1orf122 WDR45 POGZ NUDT16 AKIP1 PLEK2 NDUFB5 BAG6 NCAPH2 ATP6V1F RARRES2 TK2 CMC4 USP32 CENPE KIAA2013 YBEY FNBP1 S100A13 MYO9B
VANGL1 NELFCD ARHGEF17 ANXA8L1 KHSRP ARL2BP BCAT2 UXT DEMA1 RAD51 TLCD4 BMERB1 EIF4E2 NUCKS1 CRTAP CYTL1 PAIP2 GSTK1 FASTKD4 PIAS1 PDZD2 PPP1R9B CNN3 INHBE PIGM
SF3A3 TM9SF3 CLDN4 TCAIM ETF1 MRPL51 PRIM2 NKTR NAPRT NXPE3 FECH CEP70 FANCG CTSZ DPYSL2 CENPB IGF2BP2 SNX5 LPIN2 COG8 SH3RF3 CBX2 FIBCD1 MRPS16 METRNL
JMJD7-PLA2G4B ESPL1 GNL3 TBC1D12 ZNF239 TMEM129 INPPL1 MRPS11 AP1G2 NYNRIN RPL6 SLC35E2B RNF19A ZMYM4 POFUT2 SYS1 SEMA3C WTIP TMEM238 IGFBP5 DVL2 ZNF467 CDK5 CRYAB GSDME
SLC39A10 CATSPER1 SPG21 PDGFRB DHDH REEP4 AGTRAP TRIM68 PRXL2C ELAC1 BFAR MRPL30 ABCF2 CZIB PREB UBIAD1 PHGDH SIRT2 JADE1 BCL10 SDR39U1 NOL6 TMEM187 DRD1 EMP2
BORCS5 SLC39A14 NAP1L1 SLC35B2 NSG1 RANGRF ARF6 CDC42BPA HNRNPF GTPBP8 DUSP9 PMVK RRAD TOP2B CCNB2 FAAP24 WWP2 FLYWCH2 U2SURP MVP GPC1 HSPB1 GDAP2 COPRS COPZ1
ALPP ILF2 CDK2AP2 SNRPA GCNT1 NAGLU PRKCSH PNPLA2 CGB8 PHAX TTYH3 ATAT1 SOX18 DROSHA LGALS3BP NUBP2 GKN1 TWNK SRRM5 CLPTM1 LSM6 PLPP3 METTL2A OLFML3 NT5DC2
SYNGAP1 LTBP4 CCDC80 CNPY4 TFDP2 GTF2E2 ATPAF2 TIMM29 C1orf35 UBXN4 SELENOO MND1 FAM168B TXLNA SERPING1 NPHP4 COX7A2 DYNC1I2 IGF2 TTC3 POLR1A TBL3 RABIF NUDCD3 ARHGAP19
CDCA7 NCOA4 CDCA3 ZBTB25 LRRC23 RNFT2 ZFP91 TMSB15B SNRNP40 YY1AP1 MBTPS1 COMTD1 NIPSNAP2 MAPRE2 IQSEC2 MGMT PRIMPOL PTMA GLIS2 BOD1L1 INCENP NPC2 FBXO17 ZCCHC9 ZNF749
NIT1 ZDHHC12 FXN KAT2A HNRNPC STIL ZBTB48 UQCR11 IFT88 HDAC11 CHEK1 PHETA2 MUL1 SNX11 ATXN7L3B COX18 EXOSC8 GSTZ1 CTSC RWDD2B ZBED3 NMU VHL MAGEC1 RBBP8
CPLANE1 MOV10 APPBP2 DCUN1D2 ZNF451 FIS1 IDH3A REXO4 MAN2B2 PMM1 CSNK1G3
